LJP007 HA1E 24H-A66-10
Homo sapiens, Enrichr library LINCS L1000 Chem Pert

Set type: genes differentially expressed after treatment with a drug or compound
Resource: https://clue.io/

Up-regulated or higher (24):
CTSG LGALS3 ABCC3 GABRP ANXA1 GALC CHAC1 SLC75A1 NREP CD55 H1-0 TMEM158 POLD4 PRKAG2 ANXA4 PAN2 PDGFC MAPKAPK3 ELANE PSPH NIBAN1 CRYBG1 HNMT NMU

Down-regulated or lower (72):
- DIO1 (iodothyronine deiodinase 1)
- CXCL13 (C-X-C motif chemokine ligand 13)
- KPNA2 (karyopherin subunit alpha 2)
- GLDC (glycine decarboxylase)
- SMTN (smoothelin)
- KLF6 (KLF transcription factor 6)
- GNAS (GNAS complex locus)
- GAL (galanin and GMAP prepropeptide)
- C3 (complement C3)
- CTSK (cathepsin K)
- GCLC (glutamate-cysteine ligase catalytic subunit)
- SAT1 (spermidine/spermine N1-acetyltransferase 1)
- ADH1B (alcohol dehydrogenase 1B (class I), beta polypeptide)
- STAT3 (signal transducer and activator of transcription 3)
- CCDC86 (coiled-coil domain containing 86)
- CXCL9 (C-X-C motif chemokine ligand 9)
- NEDD9 (neural precursor cell expressed, developmentally down-regulated 9)
- IPO13 (importin 13)
- HLA-DPA1 (major histocompatibility complex, class II, DP alpha 1)
- GBP1 (guanylate binding protein 1)
- GPX2 (glutathione peroxidase 2)
- SNX10 (sorting nexin 10)
- RARRES1 (retinoic acid receptor responder 1)
- ACOX2 (acyl-CoA oxidase 2)
- DDC (dopa decarboxylase)
- TSPAN13 (tetraspanin 13)
- S100A9 (S100 calcium binding protein A9)
- XIST (X inactive specific transcript)
- MMP12 (matrix metallopeptidase 12)
- PIK3R4 (phosphoinositide-3-kinase regulatory subunit 4)
- EPB41L3 (erythrocyte membrane protein band 4.1 like 3)
- FGL2 (fibrinogen like 2)
- MTA1 (metastasis associated 1)
- FGFR2 (fibroblast growth factor receptor 2)
- MAFB (MAF bZIP transcription factor B)
- TUBB2A (tubulin beta 2A class IIa)
- CCL19 (C-C motif chemokine ligand 19)
- ABCG2 (ATP binding cassette subfamily G member 2 (JR blood group))
- DSP (desmoplakin)
- GLUL (glutamate-ammonia ligase)
- BPHL (biphenyl hydrolase like)
- CASP1 (caspase 1)
- CYP1B1 (cytochrome P450 family 1 subfamily B member 1)
- CCNB1 (cyclin B1)
- DPT (dermatopontin)
- CCL5 (C-C motif chemokine ligand 5)
- ALDH1A1 (aldehyde dehydrogenase 1 family member A1)
- CXCL10 (C-X-C motif chemokine ligand 10)
- PCSK1 (proprotein convertase subtilisin/kexin type 1)
- DMTF1 (cyclin D binding myb like transcription factor 1)
- CXCL8 (C-X-C motif chemokine ligand 8)
- AKR1B10 (aldo-keto reductase family 1 member B10)
- OAT (ornithine aminotransferase)
- ADA (adenosine deaminase)
- CTSB (cathepsin B)
- PLOD2 (procollagen-lysine,2-oxoglutarate 5-dioxygenase 2)
- LYZ (lysozyme)
- GIMAP4 (GTPase, IMAP family member 4)
- KLF4 (KLF transcription factor 4)
- MMP9 (matrix metallopeptidase 9)
- KCTD12 (potassium channel tetramerization domain containing 12)
- CADM1 (cell adhesion molecule 1)
- RGS1 (regulator of G protein signaling 1)
- CD163 (CD163 molecule)
- CALD1 (caldesmon 1)
- CDH5 (cadherin 5)
- HSPA2 (heat shock protein family A (Hsp70) member 2)
- MCAM (melanoma cell adhesion molecule)
- LAMB1 (laminin subunit beta 1)
- RHOB (ras homolog family member B)
- COL9A3 (collagen type IX alpha 3 chain)
- S100A7 (S100 calcium binding protein A7)
